Organism: Rattus norvegicus
Source: Enrichr library Drug Perturbations from GEO
Set type: genes differentially expressed after treatment with a drug or compound
Resource: http://www.ncbi.nlm.nih.gov/geo/

Up-regulated or higher (190):
Pa2g4, Tusc3, Spmip6, Rps14, Adk, Zc3h15, Serbp1, Rpl37a-ps12, Cox5b, Fam209a, Ccdc136, Rpl32, Rpl31, Tekt2, Rps29, Dnaaf1, Nudt4, Rpl27a, Hypk, Gkap1, Cimip1, Ipo4, Gtsf1l, C8h3orf62, Uqcc2,
Prss37, Zfand3, RGD1560720, LOC100362049, Rpl41, Elob, Ldhc, Mea1, Mtch1, Atp6v1g1, Mt1a, Spata7, Stab2, Tpi1, Gstm5, Garin5a, Mnmip1, Fancd2os, Akap4, Spata19, Ybx2, Svip, C3h20orf96, Qki, Spata1,
Cfap184, Rpl35, Slco6b1, Eif1, Stard6, Hils1, Tcfl5, 1700013G24Rikl, Mgp, Erhl1, Lrrc51, HIST2H2AA3, Prm1, Pdcd5, Ccdc181, Cops9, Rpl19, Rangrf, Ell2, Lrrc46, Prss40, Cmtm2a, Cst9l, Plaat1, Tmco5a,
Cul3, Cfap36, Capza3, Ddt, Adam3, 1700009N14Rikl, Tubb4b, Spmap2, Atp6v0c, Mical2, Rpl5, Bbx, Samd13, Fabp9, Fxr1, Rps19, C5h8orf88, Btbd1, Rps20, Hsd11b1, mt-Nd2, Ift74, Ropn1l, Ccdc179, Uqcrb,
Phf7, mt-Cytb, Uqcr10, Pigp, mt-Nd1, Rpn2, Slc27a2, RT1-Bb, Rps3a, Rps27a, Calm1, Ass1, Ggnbp2, Ndufs6, Cops6, Ddx5, Cdrt4, Rpl17, Cfap126, Insl3, LOC100360491, Uba52, Tubg1, Bsg, Eif3c,
Rps7, Hint1, Rpl23a, Nrdc, Ybx3, LOC688090, Rhoal1, Zpbp, Rps26, Cox6b2, Phospho2, Nasp, Tekt1, Spata6, mt-Co2, Rpl7, Rpl39l1, Hp, Rpl7a, Rpl34, Adam32, Klhl10, Tsks, Rps15a, Crisp2,
Snrpc, Uqcrfs1, Rpl11, Ndufa12, Cyp17a1, Rps12, Cage1, Hsp90aa1, Rplp0, Phkg2, Pabpc1, mt-Nd3, Rps21, Bag5, Marchf11, Dynll1, Plaat5, Akap19, Eif2s2, Trim27, Drc1, mt-Co1, Rps18, Pebp1, Ubc,
Spa17, Arl4a, LOC100360828, Rps5, Ptges3, Defb24, Nupr2, Fth1, Cabs1, Cfap90, Smc1b, Trim37, Rps27, Tnp1, Afg1l

Down-regulated or lower (410):
Sod1, Tmed4, Zwint, Itm2b, Isca1, Rbbp4, Arfgap3, Ypel1, Rnf10, Trim17, Wdr77, Tprg1l, Pttg1, Reep6, Fam216a, Adtrp, Tspan6, Hsp90b1, Eef1g, Ppa1, Uba2, Fuca1, Atp6v1d, Tma7, Trip4,
Rpn1, Amfr, Ncoa4, Atxn7l3b, Pcsk4, Poc1b, Aqp7, Snrpd3, Cxxc5, Pcbp1, Drc2, Asb9, Metap2, Retsat, Bscl2, Cisd1, Cimap1a, Rps4x-ps13, Kat7, Sharpin, Pdhb, C20h6orf89, Prm2, Penk, Osgin1,
Rpl18a, Rabepk, Atp5f1b, Spaca3, Thoc5, Rfc4, Col16a1, Tubb2a, Chchd2, Fkbp4, Asb13, Inpp5k, Gstm2, Akap1, Eif3l, Smim13, Ncaph, Jpt1, Slc17a2, Tmsb15b2, Ppm1a, Uqcr11, Slc36a3, Atp5pf, Cdk1,
Ndufa11, Ptbp1, Nudt18, Fbxo39, Kat5, Riiad1, Laptm4b, Spam1, Rdh11, Pim1, Dnaaf8, Aamp, Atp6v1c1, C4h2orf42, Saysd1, Pcbp2, Crip2, Alkbh3, Hnrnpc, C10h5orf47, Usp1, Cdca8, Cab39l, Smim24, Pgs1,
Rpl23, Nsd2, Dedd, Rps15, Eif1b, Rnf181, Cd320, Btg1, Tmem247, Chchd6, Pwwp2b, Ccnk, Cdc34, Hspa4l, Psenen, Angel1, Eef1a1l2, Desi2, Wdr74, Gstt3, Ints4, Gins4, Aqp9, Ldhal6b, Igfbp7,
Coil, Ube2q2, Phospho1, Sidt2, Tmbim4, Fam107b, Nup88, Faf1, Prnp, Aurkc, Laptm4a, Ghitm, Prrc2a, Dusp22, Lancl1, Dazap1, Aurkaip1, Egln2, Actb, Skp1, Cnot1, Atp6v1f, Dhx30, Gdi2, Gemin5,
Ube2s, Pdzk1ip1, Hmgb2, Sf3b5, Actl7b, LOC100910603, Slc2a3, Pgp, Atp5f1c, Dync2i1, B9d1, Stmn1, Ubxn1, Jkampl, Gpi, Prnd, Mospd4, Ccdc81, Rps9, Ip6k1, Tsc22d2, Tcp1, Ddhd1, Coxfa4l3, Cct4,
Usp44, Usp12, Gnb2, Copa, Rab3il1, Rnf126, Oaz1, Noxred1, Ndufv2, Il3ra, Odf1, Ppm1g, Hnrnpl, Lyar, Adam2, Stag3, Tnp2, G6pc3, Rabl2, Selenof, Sap130, Aqp11, Itgb3bp, C16h10orf53, Uqcrq,
Rbbp7, Hnrnpk, Samd8, Tcea2, Cops4, Fdps, Pfn1, Trim28, Ubr5, Rpl36al1, Washc3, Nedd8, Rps2, Xpo6, Ift46, Uqcrc1, Calm3, Tmem214, Haus4, Cd63, Uqcrh, Cct3, H2az1, Erh, Slc25a3,
Adissp, Izumo4, Foxj1, Sae1, Trmt112, Tuba1c, Ciapin1, Prdx1, Rpl6, Rbbp4l1, LOC257642, Ilf2, Tmem147, Ndufb9, Dusp15, Tmem53, Ubxn4, Mlf1, Prxl2a, Psmb4, Edf1, Resp18, Donson, Dnaja2, Mapk3,
Sycp3, Rab28, Sec13, Mrps23, Kdm2b, Eif2s1, Vwa3a, Spatc1l, LOC501091, Pdap1, Ccndbp1, Deup1, Mtfr1, Dnajb13, Vrk3, Ube2t, Med10, Cep63, Cox7a2, Tbata, Skic8, Znrf1, Cyld, Hspa2, Tbca,
Msl3l2, Wif1, Cetn1, Limd2, Aldoa, Sptan1, Oaz2, Bud31, Slc26a8, Tm9sf2, Rnf19a, Sypl1, Cep41, Pdia5, Psap, Marcksl1, Srgn, Diablo, Psmb7, Fscn3, Cfl1, Rps2-ps42, Ywhaz, Prdx4, Bcl2l12,
Ccna1, Clptm1l, Tent5c, C2h4orf46, Nsmce1, LOC100363351, Rtraf, Kif3b, Sub1, Hspa5, Dtd1, Rchy1, Nsun2, Acsbg1, Rpl8, Prss46, Crat, Nup188, Yipf5, Naa38, Dad1, Ube2q1, Atp5f1e, Mfn2, Sdf2l1,
Ptpa, Qrich2, Wipi2, Vdac2, Mlph, Serpina5, Mprip, Nxt1, Gsto2, Efhd1, Impdh2, Ube2d2b, Glrx3, Snrpb, Napa, Tmem97, Rpsa, Ddx39a, Ubl4b, Fbxw5, Mif4gd, Med26, Mt2, Ap1m1, Psma6,
Mrfap1, Rpl22l1, Rpl22, Kdm4d, Grina, C1h10orf62, Wdr54, Snx3, Sdhb, Hspb9, Abcf1, Klhdc3, Hnrnpa0, Tasor2, Gsta5, Ppp3r2, Dync1h1, Eno1, Ube2c, C2h1orf56, Sertad2, Ccdc74a, Ccdc92, Pcnx1, C7h22orf23,
Akap3, Pcbp3, Dbil5, Ankrd9, Sec61g, Tmem209, Sord, Morf4l1, Svbp, Dync2h1, Prm3, Eef1a1, Slc41a3, Bcl2l14, Actr1a, Ehd1, Cog6, Septin2, Elof1, Cib1, Sugp2, Iscu, Col3a1, Rsph6a, Nup35,
Prpf8, Adam6, C1h9orf85, Calr, Abcf2, Nop10, Stard10, Col1a2, Chchd10, Osbpl9

Gene set: Cadmium Chloride 24947 rat GSE9480 sample 3413
Study: GSE9480
